LJP006 A375 24H-geldanamycin-1.11
Homo sapiens, Enrichr library LINCS L1000 Chem Pert

Set type: genes differentially expressed after treatment with a drug or compound
Resource: https://clue.io/

Up-regulated or higher (95):
SELENOW, HSPA6, UFM1, DSE, IL15, TUSC3, DNAJB6, MDM2, DDB2, HSPA1A, LETMD1, SAT1, SERPINF1, CCND2, SOD2, QPRT, NOTCH1, GAS6, LRPPRC, DDIT3, SLC11A2, FXR1, NXN, SNX6, CDKN1A,
SERPINB3, RARRES1, CCNG1, FBN2, CITED2, KLHL24, TPD52L1, ACKR3, RPS27L, CYFIP2, FDXR, HSPA4L, MAOA, ZMAT3, C6orf62, RGS2, CCNB1IP1, GABARAPL1, OSBPL9, ASS1, BTG2, TNFRSF10B, NCK1, SLC39A14, GLUL,
GBE1, HSPB1, DNAJB4, PTP4A1, CELF2, DHRS7, COBLL1, SPR, TRIM22, CRYAB, YPEL5, RAB3GAP1, LRRC8D, PFKM, SATB1, BASP1, RETREG1, COL4A5, ATG14, PSTPIP2, FBLN1, ZNF277, RGS10, RPL31, ALCAM,
DAPK1, FTH1, PDGFRL, XIST, RCN1, KIZ, CBLB, WSB1, CLU, FAS, CD14, SNHG32, PLXNB2, NUPR1, FADS3, SESN1, FAM13A, GDF15, GDPD5, CDK7

Down-regulated or lower (182):
ADAM19, ADGRF5, ALDH1A3, ALOX5, ANO1, APOBEC3B, APOLD1, AREG, ARHGDIB, ARL4C, ASF1B, ASPH, ATAD2, AURKB, AZGP1, CBFB, CCDC85B, CCNA2, CCND1, CCND3, CCNE2, CCNF, CD24, CD74, CD99,
CDC25A, CDC6, CDH11, CDK2, CEMIP, CEMIP2, CENPU, CHI3L1, CKLF, CNIH3, COL9A3, CST1, CXCL14, CYP1B1, DCBLD2, DDX3Y, DHFR, DKK1, DLX2, DPY19L1, DSCC1, DTL, DUSP4, DUSP5, DUSP6,
EBP, EDNRA, EDNRB, EFHD2, EFNB2, EGR3, ELK3, EMP1, EMP2, ENO1, EREG, ETV1, ETV5, F2RL1, FABP5, FABP7, FEN1, FOSL1, FOXM1, FXYD5, FZD7, GAS7, GATM, GINS2, GNAS,
GNG11, HJURP, HLA-DMA, HLA-DPA1, HLA-DPB1, HLA-DRA, HLA-DRB1, HMGA2, HOPX, HPCAL1, ID1, IER2, IER3, IFI16, IGF2BP3, IGFBP3, IGHD, IGL, INAVA, ITGA6, ITGB5, JAG1, KCNE4, KLF2, L1CAM,
LDB2, LEF1, LIF, LTF, LZTS1, MARCKSL1, MCM10, MCM4, MELK, MGP, MMD, MSX1, MYBL1, MYBL2, NEIL3, NES, NET1, NETO2, NQO1, NRGN, NRN1, NRP1, OSBPL10, PCSK1, PDGFRA,
PHC2, PHLDA1, PHLDA2, PLAT, PLAU, PLAUR, PLP2, PMEPA1, PODXL, POLE2, PPARG, PRIM1, PRSS2, PRSS3, PSRC1, PTPN12, RFC2, RFC3, RNF128, RRM2, S100B, SCGB2A2, SERPINA3, SERPINE2, SH2B3,
SLC20A1, SLCO4A1, SMAGP, SNAI2, SOX11, SOX9, SPARCL1, SPRED2, SPRY2, SPRY4, SRPX, STX1A, SUV39H1, SYNM, TACSTD2, TFAP2B, TFF1, TGFBI, TGFBR2, THBD, TIMP3, TIPARP, TKTL1, TLR4, TM4SF1,
TMEM158, TNC, TNFRSF21, TRIB2, TRIM9, TUBG1, WWTR1
